# polycystic ovary syndrome DOID-11612 human GSE48301 sample 818

Organism: Homo sapiens
Source: Enrichr library Disease Perturbations from GEO
Set type: genes differentially expressed in disease samples or models against controls
Resource: http://www.ncbi.nlm.nih.gov/geo/

Up-regulated or higher (222):
C9orf153, USP44, OR7E5P, CHORDC1, ANKRD20A12P, TIFA, AXIN2, GHSR, RGS2, GDF9, LOC613037, LINC00310, SPATA31G1, SNORD26, SNORD20, TLE4, H1-6, SNORD52, OVGP1, IRF1, S100P, IFNK, ANKRD20A11P, CYLD, HMBOX1,
CLCA4, SPRR3, ERO1B, C1orf21, HYCC2, TNFSF10, CD274, SNORD30, ETV5, LRRN1, GPR84, FBXO32, OR1F2P, GLI3, SNORD116-9, NPIPB9, COLCA1, LPAR1, RNU2-1, NPIPA1, CACNB2, TUBB2A, ABCA1, ZIM2, CIART,
PLAGL1, TSPAN8, SNORD82, KIAA1549L, SNORD4B, PDK4, SCN2A, HIVEP1, HIVEP2, RGS4, BHLHE41, FLJ27255, DDX43, VLDLR, SNORD78, SNORA20, ZBTB20, NPY6RP, COL6A6, SNORA75, NFKB1, SNORD29, USP32P1, VLDLR-AS1, PEG10,
PRECSIT, MAL, SNORD46, RPL21P44, LSMEM1, CXCL10, SEMA3A, CYB5D1, SNORD115-24, MAL2, USPL1, ORM1, STARD5, SNORD57, SNORD28, GARIN4, CXCL8, ETV1, SNORA29, BTG2, NFKBIZ, GADD45B, PLK2, TSPYL2, FLJ45248,
MYOT, ICAM1, XAF1, DNAJB4, ZNF442, NR1D1, ORM2, H2AC4, ROBO1, RNF152, JMY, ELOVL7, CRYBA1, CAMK2N1, S100A9, PER3, EGR2, HSPA1L, LOC100127951, MXD1, CTSV, SGIP1, SLC9A8, OCLM, SNORA30,
LOC100134822, SLPI, REP15, PTGR1, AMPD1, ANKRD20A2P, TMEM47, PLXDC1, PPM1N, IL36R, CCDC144CP, CEACAM7, USP38, OTUB2, POLG2, NPIPB3, PTN, ATP1B2, SEMA3E, BIRC3, ANKRD20A4P, NXF1, SNORD43, CD83, RAD9B,
CLCN5, LOC100507388, CHL1, NR4A3, LINC00328, KIF21A, MIR19B1, CCL2, MIR29C, LCN2, LRP2, TMPRSS11B, GP1BA, PPP1R9A, KRT15, STAM, ARHGAP12, H2BC12, HLF, EIF5, SNORD50A, DNAJB1, NR1D2, OR2B2, TULP2,
PYGO1, KRT13, CXCL17, PKD1P1, SLC19A2, C1QTNF9, GFPT2, LGR5, UBD, NOTCH2NLA, NT5E, KIAA1143, TTC21A, SLC10A1, REL, SRSF12, SPRR2A, MUC21, DEFB109B, CXCL2, IDI2, H4C15, MAFB, DNAJA4, MIR147B,
TCF20, JUN, HSPA6, S100A8, EXPH5, CACHD1, SNORA5A, GJB7, EGR1, TMPRSS11D, ANO1, ANKRD20A1, GRIA4, POLR1HASP, EGR3, TNFAIP3, CA2, SNORD14E, LETM2, HEXIM1, ANKRD20A3P, ST8SIA6

Down-regulated or lower (378):
A2M, ABRACL, ACOT9, ACTA2, ACTG1, ACTN1, ACTR1A, ACYP1, ADAMTS5, ADGRL4, ADH5, AKR1A1, ALDH18A1, ALDH1A1, ANGPTL2, ANLN, ANXA2P1, ANXA2P2, AP2M1, APOLD1, ARF4, ARHGAP11A, ARHGAP18, ARHGEF6, ARL5A,
ARPC1A, ARPC3, ASPM, ATL3, ATOX1, ATP5F1A, ATP5F1E, ATP5F1EP2, BCKDHB, BIRC5, BLVRA, BRIP1, BUB1, BUB1B, BUB3, C12orf75, C1orf198, C5orf22, CABCOCO1, CARD16, CAV1, CAV2, CCNA2, CCNB1, CCT5,
CCT7, CD9, CD93, CDC23, CDC45, CDC50A, CDH11, CDH2, CDH5, CDHR3, CDK1, CDKN3, CENPF, CENPI, CENPW, CEP55, CES1, CFAP126, CFAP144, CFAP263, CFAP95, CIMIP1, CLIC1, CLPTM1L, CMPK1,
COL14A1, COL21A1, COL5A2, COMMD10, COPG1, COPS6, COPZ2, COX14, COX5B, CPE, CROT, CRYAB, CRYZ, CSNK2B, CSRP1, DCN, DCTN2, DEPDC1, DEPDC1B, DHFR, DHPS, DHRS1, DHRS3, DIAPH3, DIO2,
DLGAP5, DNAJC15, DOCK11, DPYSL2, DYNLT1, DYNLT2B, EBF1, EBPL, EDIL3, EDNRA, EEF1AKMT1, EFCAB11, EFEMP1, EFTUD2, EIF2AK1, ELOVL1, ENDOD1, ENO1, ESM1, F2R, FAM216B, FAM229B, FAT4, FBN1, FGF7,
FGF7P6, FLI1, FLNB, FLT1, FN1, GAFA3, GAPDH, GBP3, GEMIN6, GET1, GFM1, GFPT1, GHITM, GIMAP4, GINS1, GNB4, GNG11, GPX8, GSTO1, GSTP1, GTF2A2, GTF2H3, H19, H2AC8, H3C11,
HACD4, HLA-DRB3, HMCN1, HMGN3, HMMR, HPRT1, IER3IP1, IFI27, IFT25, IFT43, IFT46, IGFBP3, ILF2, INS-IGF2, INTS13, KARS1, KDELR2, KIF11, KIF15, KIF23, KIF4A, KLHL6, KNL1, LAMA4, LAMB1,
LDB2, LDHA, LGALS1, LINC01560, LMAN2, LOC1720, LOC285847, LOC388022, LOC653653, LOX, LRRC28, LSM6, LSM7, LTBP1, LYVE1, MAD2L1, MALL, MAOB, MATN2, MBNL2, MCM3, MDH2, MED28, MEF2C, MELK,
MGP, MIF, MIPEP, MKI67, MMRN1, MOSPD1, MOSPD2, MPZL2, MRAP2, MRPL20, MRPL47, MRPL50, MTCH2, MTERF3, MTHFD1, MTLN, MTMR6, MYCT1, MYL12A, NANS, NARS1, NCAPH, NDC80, NDUFA11, NDUFA2,
NDUFA8, NDUFB6, NEK10, NIP7, NLGN1, NME1-NME2, NMT2, NOP10, NR5A2, NSF, NUDCD1, NUF2, NUP37, NUP43, NUP93, NUSAP1, OAZ1, OGN, ORMDL1, ORMDL2, OVOS2P, P3H2, P4HB, PAK2, PALMD,
PBK, PCDH18, PCMT1, PDE3A, PDLIM1, PDLIM5, PECAM1, PGAM4, PGK1, PLAAT3, PNPT1, POGLUT2, PPIC, PPP1CA, PPT1, PRC1, PRDX1, PRDX3, PRDX4, PRDX5, PRKDC, PRPS1, PRSS23, PSD3, PSMA2,
PSMA5, PSMA6, PSMB3, PSMB5, PSMB9, PSMD8, PSME3, RACGAP1, RAD51AP1, RANBP1, RAP1GDS1, RBX1, RGS10, RHOBTB3, RNASE1, RP2, RPN2, RRM1, RRM2, RSPH1, RSPO3, RSU1, RTL8C, RUMY1, RUVBL1,
RXFP1, RYR2, SAMM50, SARS1, SEC14L1, SEC23A, SEC61A1, SEC61B, SELENOW, SERPINA5, SERPINE1, SFRP4, SHCBP1, SLC26A2, SLC2A3, SLC35A5, SLC35D2, SLC39A11, SLFN11, SMIM30, SNORA56, SNORD102, SNORD114-2, SNORD116-2, SNORD116-6,
SNORD1C, SNORD45A, SNORD73A, SNRNP27, SNRNP40, SNX7, SPARC, SPARCL1, SPC25, SPP1, SPPL2A, SPTSSA, SQLE, SRGN, ST8SIA4, STEAP4, STT3A, STX2, STYXL1, TAGLN, TALDO1, TES, TGFBI, TIMMDC1, TLL1,
TM4SF18, TMEM14C, TMEM230, TMEM45A, TMEM67, TMTC1, TOP2A, TOX, TPD52, TPD52L1, TPX2, TRAPPC1, TRAPPC4, TRMT112, TTK, TUBB, UBE2T, UCHL3, UQCC2, UQCR10, UQCR11, VBP1, VGLL3, VPS25, VWF,
WARS1, ZBBX, ZNF271P

Study: GSE48301
